Organism: Mus musculus
Source: Enrichr library HDSigDB Mouse 2021
Set type: gene signatures collected for Huntington's disease research
Resource: https://www.hdinhd.org/

Genes (392):
Abat, Abca1, Abi1, Ablim1, Acacb, Ackr3, Acox1, Acsbg1, Acss3, Add3, Adgra3, Adgrg1, Adh5, Adora2b, Aebp1, Aff1, Agt, Ahcyl1, Ahcyl2, Ahnak, Aldh1a7, Aldh1l1, Aldh2, Aldh4a1, Aldh5a1,
Aldh6a1, Aldh7a1, Aldh9a1, Anp32e, Anxa4, Anxa5, Aplnr, Apoe, Aqp1, Aqp4, Arhgap12, Arhgap5, Arhgef26, Arhgef6, Asph, Atp1a2, Atp1b2, Axl, Baalc, Bbox1, Bcar3, Bcl2, Bdh2, Bmp7, Capn2,
Carmil1, Casc3, Casp7, Cat, Cbs, Ccng1, Cd302, Cd36, Cd63, Cd81, Cdc42ep4, Cdk2ap1rt, Cetn2, Chpt1, Chrdl1, Cldn10, Clu, Cmtm6, Cnn3, Cpe, Cpne3, Crb1, Cryl1, Csgalnact1, Csrp2,
Cst3, Ctnna2, Ctsh, Dag1, Dbi, Dcaf13, Ddah1, Ddah2, Ddit4, Decr1, Dera, Dglucy, Dhrs3, Dpysl3, Dtna, Eci3, Ednrb, Efemp1, Egfr, Elavl1, Elk3, Elovl2, Emp2, Emx2, Epb41l2,
Ephx1, Eps8, Erbin, Erlin2, Etnppl, Ezr, F3, Fabp7, Fads1, Fads2, Fam107a, Fam13a, Farp1, Fcgrt, Fermt2, Fgf2, Fgfr3, Fkbp5, Flrt2, Fnbp1l, Foxo1, Fstl1, Fut9, Fxyd1, Fyn,
Galnt10, Gatm, Gfap, Gja1, Gli3, Glud1, Glul, Gmnn, Gmpr, Gna12, Gna13, Gnai2, Gng12, Gng5, Golim4, Golm1, Gpc5, Gpr137b, Gramd1c, Gstm2, Gstm5, Gstm7, Hadh, Hadhb, Hdac1,
Heph, Hif1a, Hmgb2, Hnmt, Hsd17b6, Hsdl2, Hspb8, Htra1, Id4, Igfbp7, Ikbkb, Il17rb, Il33, Inhbb, Iqcg, Itga6, Itga7, Itgb4, Itgb5, Itm2c, Itpkb, Itpr2, Itsn1, Jam2, Kank1,
Kat2b, Kcnj16, Kcnk1, Kcnn3, Kdm3a, Lamb2, Lamc1, Laptm4a, Leprot, Lifr, Limk2, Lpp, Lrig1, Lrp10, Lrp4, Magi2, Maoa, Maob, Mapk9, Mapre1, Marcks, Mat2a, Matn2, Mboat2, Mdfic,
Mertk, Mid1, Mlc1, Mlf1, Mrpl13, Msn, Mt3, Mybpc1, Myo10, Ncan, Ncbp2, Ndp, Ndrg2, Nebl, Nek7, Nfe2l2, Nfib, Nlk, Notch2, Npas3, Npc2, Npl, Nqo1, Nr2e1, Ntrk2,
Ntsr2, Nupr1, Nxn, Nxt2, Osbpl11, Paics, Pak1, Palld, Pamr1, Pard3, Pax6, Pbxip1, Pcsk5, Pdgfc, Pdgfra, Pdha1, Pdha2, Pdk4, Pdlim3, Pdlim5, Pdzd2, Pdzrn3, Phka1, Pik3c2a, Pitpnc1,
Plcd1, Plekhf2, Plod2, Plpp3, Plscr4, Pltp, Pmp2, Pnrc1, Pnrc2, Pon2, Ppp1r3c, Prcp, Prdx6, Prkacb, Prkx, Prmt8, Prodh, Prrx1, Psat1, Ptn, Ptprs, Ptprz1, Pttg1ip, Pygm, Rab13,
Rab31, Ramp1, Rarres2, Rasl12, Rbm12, Rbp1, Rgcc, Rgs20, Rgs4, Rhobtb3, Rhoc, Rhoq, Rida, Rin2, Rxra, Ryr3, S100a1, S100a13, S1pr1, Sap30, Scly, Scrg1, Sdc2, Sdc4, Sds,
Sec11a, Selenbp1, Septin2, Serp1, Serpine2, Slc14a1, Slc16a1, Slc19a2, Slc1a2, Slc1a3, Slc1a4, Slc25a14, Slc2a10, Slc30a1, Slc35g2, Slc3a2, Slc4a4, Slc6a1, Slc7a11, Slco1c1, Smad2, Smox, Snta1, Snx5, Snx7,
Sorbs1, Sox2, Sox9, Sparc, Sparcl1, Spon1, Sri, Srpx, Sspn, Stmn1, Stom, Ston1, Suclg2, Tab2, Tcea1, Tcf7l2, Tgfbr3, Tgif1, Timp3, Tjp2, Tlr4, Tmbim6, Tmem100, Tmem123, Tmem176a,
Tmem176b, Tmem255a, Tmem47, Tmem94, Tmem9b, Tnik, Tnni3k, Tns3, Tob1, Tor1aip1, Tpd52l1, Tpp1, Tril, Trip6, Trps1, Tsc22d1, Tspan3, Tspan6, Tst, Ttyh1, Tubb2a, Tubb2b, Txnip, Ung, Usp46,
Vamp5, Vcan, Wasf3, Wfs1, Wls, Wwtr1, Yap1, Yes1, Zbtb20, Zc3hav1, Zcchc14, Zfhx3, Zfp36l1, Zfyve21, Zhx2, Zhx3, Zic2

Set: Astrocyte Gene Module From Human Brain PMID20616000
Study: PMID:20616000
